Gene list: Suppressed Alveolar Gata6 Hopx GSE39121 1
Species: Homo sapiens
Database: Enrichr library RNAseq Automatic GEO Signatures Human
Study: GSE39121
Set type: genes differentially expressed between conditions of a GEO RNA-seq study

Up-regulated or higher (250):
MARCHF4, EPHA4, SERPINB7, EFEMP1, SLC37A2, DAPP1, STK10, NGF, PARM1, ITGA2, LCP1, S100A14, MYOF, TIMP2, ACP7, GADD45A, KRT6A, DUSP6, IQGAP3, ANXA3, PLK3, NPC1, ITGA6, ZNF185, VAT1,
JAG1, GJB5, STEAP1, ZFP36L1, ANO1, ARID3B, NTSR1, CGNL1, DHRS2, DPF3, CEACAM1, HSPB8, FAM86DP, MPP1, PYGB, HBEGF, DGAT2, DESI1, LRRK1, IL11, MLPH, PLCXD2, MET, ELK3, ARFGEF1,
OSBP2, GLS, ST8SIA4, PHLDA1, SPRR3, PCLO, KCNMA1, THBD, TNFAIP3, SNX30, GPHN, CCN1, LAMA3, TRPC4, SACK1A, CAP2, GPAT3, PRICKLE1, STK17A, PHKA1, TSPAN14, PHLDB2, ENTREP1, CRISPLD2, ZNG1F,
FOSL1, ADTRP, SERPINE1, FBXL5, SLC9A1, TMEM40, RASAL2, SH3TC2, TMBIM1, LRATD2, EREG, ITGA1, CEACAM6, RBM24, MAL, DYSF, ZBED2, EIF3C, WNT7A, IL36R, HMGA2, SLC45A3, ARHGDIB, SPRY4, SH3RF3,
IL1R2, ENC1, KLF4, LDLR, SNTB1, TNS4, EFNB2, AL109923.1, VDR, SCEL, CD68, ARHGAP26, CLMP, HSD3B1, SERPINB8, NALCN, SPRYD7, SLC35G2, RHOF, P2RY2, SKAP2, HPCAL1, RASA1, YARS1, PAPPA,
COTL1, STN1, ETV1, MALL, POLR3D, ALDH1A3, FLNB, ZC3H8, STRIP2, ABHD5, CD44, RELN, SOX15, UNC13A, FERMT1, XDH, ABL2, HDAC9, MERTK, DDX60L, SERPINE2, SBDSP1, CAPN2, IL33R, STYK1,
IGFN1, DNMBP, PXN, RIOX2, EMP1, ABHD12B, NT5DC4, COL13A1, MCFD2, LAD1, CC2D1B, SLC16A7, PPP1R18, GSK3B, EIF2S2P4, MST1R, ELOVL1, TLR4, UPK3B, STRADB, SSUH2, KRT6B, CTSE, PRNP, KRT13,
SCG2, AOX1, RYR2, TPM4, CLTB, PCDHAC1, ADAM19, FOXQ1, CALB2, EGFR, LAMC2, PTPN1, PDE2A, IL1B, GJB4, CAPN8, CPA4, GDAP1, AREG, IGF2BP2, RBMS2, SH3KBP1, ALOXE3, NOG, TNC,
PRRG1, CNIH3, SRPX2, RNF182, IER3, GOSR2, DUSP4, HMGA1, FYN, FHOD3, AC004381.6, LAMA4, ITPRID2, SAMD5, DLC1, TGFA, NPAS2, SRGAP2, OSBPL3, CNTN1, SPRR1B, MYZAP, MAPKAPK3, SH3RF2, GCOM1,
EPAS1, B4GALT6, ETS1, S100A16, EPHA2, ATF3, DPP9, ABCA1, SPNS2, LIF, CHD5, FMNL2, SBDS, MAOA, GJB3, C1orf116, TOX2, ARL14, SLC4A7, UXS1, MYH15, CEACAM5, MGLL, OLFML3, RP11-343C2.11

Down-regulated or lower (250):
EPB41L4B, B4GALT5, TP53INP1, FADS2, BPGM, CES1, EFHD1, PLPP3, CYBRD1, WBP1L, GLDN, GPRC5B, CPLX2, JAKMIP3, SMIM14, CABYR, PTGR1, C5orf24, TUBA1A, CHST15, TMEM150C, TMEM123, TXNRD1, C1R, HTRA3,
RNF24, PLK2, KIAA1549, NR0B1, EPS8, AKR1C2, CACNG4, SCPEP1, SESN1, TMX3, TNFSF10, SYT12, ABHD2, ANKFY1, DCAF6, ZFAND5, MSI2, SELPLG, GPR158, AKR1C1, CD9, FBXW10, AR, CYP4F3, BCL6,
EIF5A2, CYP4X1, COPS8, CDV3, C1S, MPC2, SMAP1, FSTL1, KIFAP3, DLX3, BRWD3, TCTN2, HFE, AKR1C3, TTC3, SEC24D, PRKAR2B, MAP2, RP11-544M22.13, GASK1B, AMOT, MTHFS, UGT1A1, CEP20, SGPL1,
RFX5, PHEX, MAP2K6, CREB3L4, CD24, INTS9, COL15A1, UGDH, SCARA3, C4A, TMBIM6, ANTXR1, GPD1L, INHA, SAMTOR, PRKCI, GPX2, ALDOC, IGFBP4, STK38, UGCG, CILK1, MGAT4A, CROT, UBE2D3,
TM4SF1, TMT1A, DEGS1, PROS1, LBH, WDFY1, ATP7B, SFT2D1, MTA2, AP3M1, GLIS1, NUP160, SELENOF, BMF, FECH, TRUB1, IGFBP5, RASL11A, SPTSSA, STEAP4, GNAL, CPD, TRIM16L, CSF1, GSTM3,
UGT1A6, CASTOR3P, CTSC, IL17RD, GNAZ, STOM, SH3BP4, LZTFL1, WFDC3, IL1R1, C9orf152, FSTL4, MBTD1, CLU, PRR15L, LEMD3, MAFB, PUDP, SLC2A12, SEPTIN8, OPN3, ATXN1L, ABI2, FGD5, SEMA5B,
STAT3, TGFB2, NPLOC4, GALNT12, AXIN2, UQCRQ, SPP1, RRAGC, KHNYN, GTF2IP4, C12orf43, GTF2IP1, ALPP, LYPD6B, SMARCA1, AUH, PELI2, AKR1B10, TMEM184C, PPP1R2, RAB34, ATE1, TMEM38A, SCAMP1, IFITM1,
RHOC, PSAPL1, ALDH7A1, PPT1, CMBL, CRELD2, IFI6, EFNA1, LYPD6, RARRES1, COL4A1, MRPL16, GOLGA7, CBFB, BTG2, COL12A1, ATP8B2, SLC12A2, GOLM2, IGFBP3, NREP, ATP7A, SLC7A8, PRSS23, NGEF,
USP40, ALDH3A1, NFE2, SLC35G1, ZSCAN5A, HCAR2, MPZL1, BKGD, RFK, ANKRD10, SUCLG2, RASGRF1, COPS3, PDGFC, LRIG1, FAM117B, SLC31A1, VAV3, FCHO2, ARID5B, NEDD9, ALDH1A1, F11R, CITED2, EGLN3,
CCDC136, CASP10, KRT80, APOL1, ACAD8, FMC1-LUC7L2, RBKS, LANCL1, SOX2, PXMP4, IQCK, FOS, SLC43A2, SLC7A2, GATA6, CP, PDZD11, LEPR, SLC40A1, HCAR3, SEMA3C, EPHB3, CCNG2, TREML3P, NXPE3
